Organism: Mus musculus
Source: Enrichr library RNAseq Automatic GEO Signatures Mouse
Set type: genes differentially expressed between conditions of a GEO RNA-seq study

Up-regulated or higher (250):
Abl2 Acot7 Adam8 Adcy7 Ahctf1 Alcam Ank Antxr2 Anxa5 Apex2 Arl4c Arl5b Bbs12 Bcl2l1 Bcl6 Bcl6b Brix1 Btc Cacybp Cadm4 Camsap2 Cblb Ccnd1 Cd300lb Cd44
Cdca4 Cdk17 Cdk20 Cep104 Cep170 Cers2 Cfap298 Cfap43 Chd1 Chic1 Cmtr2 Cnbp Col17a1 Crlf3 Csnk1e Csnk1g3 Cttn Ddhd1 Denr Dgkd Dhx15 Dis3 Dnaaf5 Dok7 Dusp4
Dusp6 Dusp9 E2f3 E2f4 Eaf1 Eef1d Eef1e1 Egr1 Egr3 Eif1a Eif2b2 Eif2s1 Eif3j2 Eif4e Emp1 Epha2 Ereg Ermp1 Errfi1 Etf1 Etv5 Exoc3l4 Fam107b Fam110c Fam131b
Fbxl14 Fgd6 Fgf2 Fhl3 Foxk2 Fpgt Rgs16 Gfod1 Glrx Glul Gm38158 Gm7993 Gprc5a Gsto1 Gtpbp10 Gtpbp4 Gsr Hacd1 Hbegf Heatr5a Hipk1 Hmga1 Hmga2 Homer1 Hspa14
Iffo2 Ipo7 Jun Katnbl1 Kcmf1 Elk3 Kif2a Kif5c Klf5 Klhl2 L2hgdh Lbh Lclat1 Lif Lrig1 Ltbp1 Macir Mak16 Mast4 Med14 Met Metap1 Metap2 Mex3a Mfsd2a
Mink1 Mmd Mmp13 Mphosph10 Mta2 Mtap Mtcl1 Mtpn Myo1b Myof Nceh1 Ngf Nip7 Nopchap1 Nt5dc3 Nucleolin Nufip1 Nup54 Oaf Odc1 Otud4 Otud6b Pabpc1 Pals2 Parvb
Peak1 Phc2 Phlda1 Pi4k2b Pim3 Pak1 Plekha3 Plk3 Pop1 Ppat Ppp1r18 Ppp4r1 Prdx5 Prelid3b Prps1 Ptges Pgf Ptgs2 Ptpn12 Ptpre Pvr Rab21 Raet1e Ralgapa2 Raph1
Rars1 Rasa1 Rasal2 Rbm38 Rbms1 Rnf11 Rnf4 Rnps1 Rpf2 Rsbn1 Rsl1d1 Rtkn Rtn4 Ruvbl1 Sema4b Sema7a Sestd1 Sh2d1b1 Sh3rf1 Sinhcaf Sipa1l3 Slc16a11 Slc16a13 Slc41a1 Slc4a7
Slk Smn1 Snx27 Sox9 Spred1 Spred2 Spry2 Spry4 Srpk1 St3gal4 St6gal1 Stambpl1 Strap Syde2 Tacc2 Taf4b Tafa5 Tent4b Tex10 Tgif1 Tiparp Tm4sf1 Tmcc3 Tomm5 Trappc4
Trib2 Trip10 Trmt10c Trmt6 Tspan14 Twist1 Ube2j2 Ube2n Utp4 Vdac2 Vps37b Wdr43 Wipi2 Wwc1 Wwtr1 Yaf2 Yrdc Zc3h15 Zcchc4 Zfand2a Zfp462 Zfp697 Zfp703 Znrf2 Zswim4

Down-regulated or lower (250):
2510009E07Rik 6430548M08Rik A4galt Abca7 Abhd4 Acad10 Accs Acot11 Acot2 Acox1 Acox3 Adamts15 Adamts5 Adamts1 Adrb2 Agtr1a Ahdc1 Alpk1 Amot Ankrd13a Antxr1 Anxa3 Apc2 Appl2 Aqp5 Arfgap3
Arfgef2 Arhgap29 Arhgap33 Arhgef17 Arhgef6 Arnt Arsa Arvcf Asb8 B3glct Baiap2 BC029214 Bcl9l Birc2 Bmp4 C1rl Cables1 Cacna1a Cacnb3 Cacng7 Calhm5 Cc2d1b Ccdc28b Ccdc93 Ccng1
Cd248 Cdan1 Celf5 Cgnl1 Chpt1 Chst12 Cidec Clec16a Cln6 Col8a2 Coq9 Coro1b Cpeb3 Cpt1c Ctns Cygb Cyp2d22 Cyp4f17 Dapk1 Dchs2 Deptor Dhrs3 Dnajc18 Dnase2a Dok4
Dse Dzip1 Ech1 Edar Enah Entpd5 Ephb3 Ephb6 Erbin Ercc5 Fam168a Fam43a Fbxo9 Fgfr2 Filip1l Fkbp15 Gab1 Gga2 Hcfc2 Hdac11 Hectd3 Hmgn2 Hoxc12 Hoxc13 Hrct1
Htra3 Icosl Idua Ift172 Igsf10 Ints6l Irag1 Irak3 Iscu Itga1 Itgb8 Kat6b Kazald1 Kbtbd11 Kcne4 Kctd7 Kif1b Kif7 Lactb Lasp1 Ldb3 Lfng Lgalsl Lima1 Lmod1
Lrp6 Lrrc17 Lrrc75b Lynx1 Maf Maoa Medag Mmp19 Mpv17 Mrgprf Msx2 Nfia Nfil3 Nhsl2 Ninl Nrep Nuak1 Nynrin Id3 Palld Pawr Pcdhb22 Pcyt1a Pde4d Pdk4
Pdlim5 Peli3 Pex11a Pfkfb2 Pik3r3 Pitpnc1 Pitx2 Plekhf1 Plpp1 Prkd2 Prnp Psrc1 Pten Ptpn13 Pmp22 Rad51c Rasl11a Rassf2 Rdm1 Rev3l Rgl1 Rgs12 Rhof Ripor3 Rtl8b
Runx1t1 Sash1 Scn1b Sema3f Sh3bp4 Shpk Slc1a3 Slc31a2 Slc41a3 Smad9 Snai2 Snrk Snta1 Snx32 Snx33 Sorbs3 Spata2l Spon2 Sspn Stx2 Syngap1 Synm Synpo Synrg Tacc1
Taf9b Tbc1d9b Tbx18 Tbx2 Tcf7l1 Tent5b Tgfbr3 Tifa Tmem119 Tmem134 Tmem167b Tmem19 Tmem44 Tmem53 Tnrc18 Tns2 Trarg1 Trim7 Trnp1 Tspyl2 Ttc28 Ttc39a Ttyh3 Tubd1 Txnip
Ubn1 Unc45a Vdr Vgll3 Vps13c Vsig10 Vsig10l Washc2 Wdr7 Wdsub1 Wls Wnk4 Wnt10b Wnt16 Zc2hc1a Zcchc24 Zfp324 Zfp36l1 Zfp503 Zfp521 Zfp791 Zhx1 Zhx3 Zscan21

Gene list: Transcriptomics Fgf6-Stimulated Brown Preadipocytes GSE144061 1
Study: GSE144061
